Organism: Mus musculus
Source: Enrichr library RNA-Seq Disease Gene and Drug Signatures from GEO
Set type: genes differentially expressed between conditions of a GEO RNA-seq study
Resource: http://www.ncbi.nlm.nih.gov/geo/

Up-regulated or higher (498):
Gm9794, Mlx, Rpl27, Rpl31-ps8, Cd63, Vwa5a, Zfp992, Atp6v1b2, Dnajc9, Frmd4b, Wdr45b, Rtn4, Dnaja1, Amot, Hsd17b11, Cdc45, Cfl1, Fblim1, Nadk, Rsl1d1, Rpl27a, Ssb, Rbbp7, Spta1, Ndufab1,
Rpl35rt, Fau, Lage3, Gad1, Sp5, Zmat2, Pwp2, Gm37102, Ddx41, Psmd14, Txn2, Casp3, Dhx16, Vamp2, Pfn1, Pes1, Poldip2, Dnah8, Actr3, Dnajc5, Grb10, Ca2, Gm10780, Mllt6, Gm13456,
Chmp3, Cyb5a, Nek2, Qki, Gm4149, Grk6, Akr1a1, Gm17131, Trp53inp1, Bhlhb9, Suclg2, Arhgdia, Vdac2, Immt, Psmb2, Myl12b, Atp5f1b, Rps19, Rpl28, Emd, Gm12338, Gm45038, Rbm38, Ik, Thbs1,
Atp5mg, Hars1, Rtcb, Axin2, Pdia3, Bid, Bltp1, Hint1, mt-Nd3, Myl12a, Socs2, mt-Nd4l, mt-Co1, Nip7, mt-Nd1, Nfu1, F2rl1, Rpl21, Zfp488, Apela, Ddx39a, Samd4b, Cnn2, Tcf25, Dusp6,
Arf3, Aprt, Gapdh, Tpx2, Atp5f1c, Gm29216, Atp6-ps, Topbp1, Cenpm, Timcc, Surf4, Ywhah, Bckdk, Gm13230, Rpl27-ps3, Pdhb, Tufm, Renbp, Acta2, Gm17132, Kif20a, Hspe1, Pgap6, Nup205, Nsd1,
Nhp2, Kpna1, Mmachc, Hmces, Tnfrsf19, Hspd1, Rpl37rt, Gm10175, Wdr46, Pnpla8, Rps9, Arhgap23, Itgb1, Gabpb2, Nolc1, Get3, Cbx5, Cox7a2l, Psmd1, Rangap1, Rpl7a, Vim, Gbx2, Gbp2b, Ddx5,
Rpl6, Btf3, Myl6, Got1, Pdia6, Prpsap2, Ppp1r10, Atp5pb, Mest, Picalm, Rsu1, Knstrn, Lsm3, Grik3, Eif4a-ps4, Ice1, Rex2, Rab7, Vdac1, Sbds, Ppp2r1b, Nudcd2, Nucleolin, Bcat2, Pwwp3b,
mt-Co2, Zfp532, Cse1l, Wdr1, Rps24, Rps15, Gm28661, Dnajc7, Pdha1, Matr3, Rps17, Rrn3, Ddx1, Rpl9, Uba52rt, Eif3i, P4hb, Rnps1, Krt19, Cox6b1, Sdhd, Cnbp, Dennd1b, Pmm1, Eif3l,
Ca3, Rfc5, Mixl1, Ppp2r1a, Cdk6, Ckb, Tfcp2l1, Sod1, Kat2a, Spred1, Nop16, Zfp978, Dpy30, Blmh, Utp6, Etnk1, Psmd7, GM21750, Naa25, H2az1, Slc25a11, Eif3h, Caps2, Ankhd1, Gnpat,
Rpl11, Erdr1x, Mettl22, Rps7-ps3, Mcam, Cfdp1, Stag3, Eid1, Zfp292, Rpl19, Rpl32, T, mt-Atp8, Glod4, Gm10443, Ntn1, Gm6969, Nemf, Rragd, Ckap5, Lap3, Nifk, Ppic, Mdh1, Snx2,
Nedd4, Grsf1, Kif11, Smpd4, Wdr82, Rpsa, Eif4b, Ube2c, Rpl17, Ctnnd1, Bzw1, Cdkn1c, Ak6, Cdh2, Ap3d1, Naca, Mterf3, Rpl23, Set, Mrpl42, Rpl35a, GM21897, Gm10163, Cyp2b23, Uba2,
Porcn, Rps27a, Abcf1, Nutf2-ps1, Cops3, Qars1, Abcf3, Hspa5, Fermt2, Myl9, Calr, Wnt5b, Ttn, Atp6v1e1, Bcat1, Cdc37, Glyr1, Luc7l3, Gm8203, Clcn6, Utp14a, Elac2, Igf2, Golm1, Fkbp8,
Emc1, Unc5b, Rps16-ps2, Fnbp4, Kcnip2, Psme2, Dstn, Cpt1a, Dnajc11, Trim2, Bax, Arhgdib, Gm42669, Epha1, Rps12, Selenoh, Magoh, Ccna2, Rfc1, Rpl34-ps1, Arl6ip1, Actr1a, Sf3b6, Gle1, Thrap3,
Pdk1, Abracl, Sh3gl2, Reg2, Oxa1l, Ccnb1, Gm8730, Ndc1, Tpm4, Slc7a7, Pex19, Gm12191, Klc1, Snrpd3, Chtop, Lpp, Rpl24, Ctsd, GM20390, mt-Cytb, Wls, Capzb, Srsf11, Sprr2a2, Kars1,
Nit2, Gbp2, Pdap1, Polr1a, Kif5a, Gm21092, Rrm1, Tdh, Szrd1, Stat3, Ywhaq, Rpl17-ps8, Iars2, Psma1, Sec61a2, Gm28635, Tubb5, Ubr3, Gpx1, Tnc, Rps3a1, Tpm1, Atp6v0d1, Ccnd3, Rpl18,
BC023829, Atp5po, Etv4, Acta1, Rps8, Mylpf, Mettl6, Tubb2b, Naa12, Srf, Rab1a, Adipor1, Mfsd1, Sdhb, Myadm, Rab18, Mfap1b, Tef, Snrnp27, Oxct1, Sf3b3, Rpl18a, Ube2l3, Copb2, Ftsj3,
Lamp2, Eif2b1, Rps6-ps4, Ddx21, Zwilch, Opa1, Celf1, Nme4, Rps27, Heatr1, Mtss1, Mid1, Akt2, Eda2r, Aff1, Drg2, Xpnpep1, Lrpap1, Srp72, Ephx2, Abcg2, Vps13a, Nop10, Psrc1, Plac8,
Socs3, Nt5dc2, Ss18, Noc4l, AC132444, Peg3, Mrpl24, Usp28, Bltp2, Pign, Ubfd1, Gm43540, Ptbp2, Sec61a1, Phb1, Khdrbs1, Zyx, Rplp1, Tcea3, Exoc4, Sat1, Pid1, Gnl3, Mak16, Arpc5,
Ndrg3, Bzw2, Klhl24, 6820431F20Rik, Hsd17b14, Psmb10, Atp5f1a, Tmem72, Zfp980, Natd1, Ahsa1, B4galt6, Pias2, Pmp22, Gpc3, Rpl15, Ddx47, Rps15a, GM11518, Bcl2l1, Lgals3, Pop1, Gm42927, Polr1d, Cs,
Bub1b, Cox8a, Actr2, Arpc3, Aen, Exoc6b, Gm7536, Slc25a4, Sgta, Atox1, mt-Atp6, Washc5, Mfap3, Pigt, Pspc1, Cox5b, Lamb1, GM21962, Cdk4, Ppp1r12b, Eed, Rpl13, Hsp90b1

Down-regulated or lower (497):
Mdm4, Zmynd8, Stmn1, Ints2, Ranbp1, Umps, Ptges3, Actn4, Tmpo, Cdc42, Glul, Mtf2, Pgd, Txnip, Ubr5, Zfp7, Cldn6, Aldh9a1, Stt3a, Slc7a3, Ube2d3, Pa2g4, Hat1, Ubc, Hnrnph1,
Rlim, Mga, Ppan, Rpl10, Srpra, Smg7, Snrpa1, Dhx9, Metap2, Rpl39, Anp32b, Lin28a, Gpbp1l1, Ogdh, Tjp1, Rps2, Top2a, Azin1, Slc2a3, Mex3c, Rpa1, Copz1, Huwe1, Flna, Hmgb2,
Terf1, Ipo7, Snrnp70, Srebf2, Lrrc59, G2e3, Map1b, Sympk, Hnrnpa2b1, Cripto, Tnks2, Rbm3, Cct3, Tuba1b, Chd4, Peg10, Vars1, Pcbp1, Xpo4, Tln1, Dhx15, Hspa4, Tubb4b, Atp2a2, Snrpn,
Agrn, Eef1g, Ppia, Ppp1cb, Ubap2, Dppa5a, Pxdn, Srsf1, Mtpn, Mcl1, Lbr, U2af2, Nucks1, Eif3c, Dock6, Pfkl, Rfwd3, Kif2c, Pnp, Ewsr1, Ptch1, Ywhag, Slc38a1, Fat1, Cecr2,
Anp32e, Ptma, Actn1, Mt2, Ran, Eif4g2, Rps6, Glrx3, Srsf10, Acly, Sox2, Stip1, Snx5, Rest, Zic3, Npm1, Eef1b2, Hmgn1, Iqgap1, Col18a1, Eif3a, Tra2b, Cemip2, Nap1l1, U2surp,
Hdac1, Gm15500, Aldoa, Hdgf, Epha2, Rpl38, Noct, Cttn, Rif1, Lgals1, Tead1, Setx, Dnmt1, H3f3a, Lmnb1, Sin3a, Tpt1-ps3, Ybx3, Trim28, Nras, Agps, Wdr36, Rps11, Mkrn1, Srsf3,
Cdc27, Scpep1, Etv5, Rps4l, Usp9x, Eno1b, Trim6, Glud1, Phc1, Suz12, Dek, Tmem131, Slc38a2, Rcc2, Srsf6, Slc16a3, Ldha, Pim3, Hsp90aa1, Uhrf1, Lrp2, Snrnp200, Arid2, Gm5641, Ldhb,
Wnk1, Sfpq, Alg13, Asxl1, Eif4a2, Dhcr24, Nid2, Pfas, Lrpprc, Seh1l, Uba6, Xpot, Hmgcs1, Rpl3, Sinhcaf, Gm7336, Anxa6, Eif4g3, Sbno1, Pabpc1, Dst, Ect2, Hk2, Mycn, Xrcc5,
Gsta4, Rnf44, Csnk2a1, Emb, Tuba4a, Pabpc4, Jarid2, Hnrnpr, Gars1, Atf4, H3f3b, Hnrnpc, Gart, Aplp2, Kat7, Msh2, Hmgcr, Mcm5, mt-Nd4, Csnk1a1, Hells, Iars1, Ajuba, Pgam1, Tmod3,
Stmn2, Upp1, mt-Nd5, Mif, Ezr, Tpm3, Prdx1, Canx, Atad2, Rpl10-ps3, Supt16, Rtel1, Sf3b1, Arid1a, Tpr, Nup188, Igf2bp2, Tardbp, Eif5a, Fubp3, Ywhaz, Srrm2, Scd2, Gtpbp10, Rbm26,
Rpl41, G3bp2, Usp7, Mars1, Smarcad1, Ccnd1, Ahctf1, Kdm5b, Sfmbt2, Ivns1abp, Prrc2a, Cald1, Nopchap1, Tjp2, Ptprs, Pfkp, Hspg2, Ptprf, Afdn, Msh6, Eif1, Eif1a, Igfbp2, Utrn, Dnmt3b,
Fdft1, Tasor, Aldh7a1, Pim1, Tuba1a, Hnrnpul2, Tfrc, Hnrnpa0, Mmut, Kdm1a, Trh, Ptbp1, Stx3, Igf2bp1, Hnrnpf, Ago2, Sugt1, Mreg, Hnrnpl, Mov10, Gm4631, Flnb, Alyref, Cgn, Rpl28-ps1,
Zmat3, Cad, Zfp42, Eef1a1, Mdn1, Cyfip1, Atp1a1, Smc2, mt-Nd6, Nop56, Rps25, Kif22, Map4k4, mt-Co3, Mybbp1a, Enah, Spp1, Pola1, Odc1, Spin1, Cd9, Pdia4, Ifitm1, Eef2, Eno1,
Snd1, Arrdc3, Dync1h1, Lama5, Pla2g6, Fubp1, Dlc1, Rps4x, Cep192, Tkt, Tle4, Hsp90ab1, Prrc2c, Fbxo15, Ldb1, Eif5, Trip12, Pgk1, Morf4l2, Nckap1, Dnajb6, Ppfia1, Pml, Slc20a1, Cdv3,
Mt1, Cd2ap, Rabggtb, Gm10359, Lars2, Ankrd28, Aars1, Vapa, Fkbp4, Enc1, Rpl13a, Lefty1, Capns1, Polr2a, Luc7l2, Map4, Skp1, Slc2a1, Hdlbp, Hnrnpul1, Rpl7, Pcbp2, Eif4a1, Efr3a, Mapk6,
Me2, Rpl8, Rpl37a, Rybp, Xpo1, Tmsb10, Usp48, Vcp, Rbpj, Sall1, Ipo5, Rps21, Actg1, Tpt1, Zfp281, Serpinh1, Prpf8, Gnai2, Etl4, Rpl4, Xpo5, Tnpo2, Vps41, Sall4, Txn1,
Myef2, Fasn, Itga3, Idi1, Actb, Pkm, Nanog, Morf4l1, Slc39a14, Cdh1, Fancd2, Hnrnpk, Mat2a, Rps5, Serbp1, Rad21, Lss, Cmah, Supt5, Marcksl1, Skil, Dusp9, Rpl14, Ina, Numa1,
Naa50, Nrdc, Rps12-ps3, Sqle, Dlg1, Gm12671, Slc25a3, Psat1, Clstn1, Gm12918, Anln, Son, Lta4h, Hmgb1, Srsf2, Lasp1, Trp53, Ddb1, Rbm39, Sp1, Bptf, Ftl2-ps, Tcea1, Mthfd1l, Baz2a,
Kpnb1, Ybx1, Hnrnpab, Esrrb, Atr, Tuba1c, Psme3, Smarca5, Psme4, Prdx6, Ftl1-ps1, Ddx17, Stxbp2, Lefty2, Aff4, Cbx7, Sqstm1, Sfn, Uck2, Bex1, Acaca, Epcam, Akap12, Cbx1, Ppp4r1,
Fgf4, Ddx3x, Txnrd1, Tgif1, Macroh2a1, Lima1, Hcfc1, Parp1, Hnrnpa1, Mtdh, Gm15459, Gnb1, Kpna2rt, Cct7, Gm10275, Nono, Hnrnpa3, Rbpms2, Gpx4, Hnrnpu, Tyms, Ankrd11

Set: Ptbp1 Embryonic stem cell (mESC) knockdown GSE71075
Study: GSE71075
